Gene set: BRD-K75584297
Species: Homo sapiens
Database: Harmonizome dataset LINCS L1000 CMAP Chemical Perturbation Consensus Signatures
Set type: small molecule perturbation
Association: gene-small molecule associations by differential expression of gene following small molecule perturbation
Measurement: gene expression by L1000 assay

Increased expression (250):
SIGLEC8, ASMTL-AS1, PHF20L1, MTM1, MBD1, MROH7, DHRS2, GP2, RPS14, REPS1, RRH, ZNF510, CHML, F2RL3, AGO2, KCNJ14, THOC2, MBTD1, UQCRH, DCLK2, OR2W1, TSPAN3, IKZF2, SLC12A3, SPTLC3,
CPSF6, CLN8, NAAA, LARGE1, GRIK4, MST1R, DEPDC1B, CCZ1B, CCNT1, TCTN3, ATP6V1C1, SYNCRIP, TP53TG1, GPR157, PRDX1, ANKRD17, TXN, LHX6, AIFM1, EOLA1, KCNK1, PSMD12, VPS13A, RAB9A, MYO7B,
ANKRD1, FOXJ1, SULT1A2, WDR48, SCAI, AKR1C1, CAPN7, ZNF75D, RPS27, SCAF4, SLCO2B1, ALPG, EED, MECP2, ACAD8, SLC1A3, AVIL, CPA3, IL9R, AKAP5, HMGB3, POLA1, AKR1C3, POLR2J4, SLBP,
EXOSC1, EIF3E, RASA4, RPS6KA3, OR1F1, RBBP7, PDIA5, MVB12B, SETD6, SLC2A1, VDAC2, TMEM164, COX7B, RBBP6, ATP8B4, TCIM, PUM2, AIPL1, SOS1, RPL23AP32, SLIRP, HDC, ZNF706, MCM3AP, ABHD18,
PKDREJ, CIITA, SLC35A2, STEEP1, IFNA17, CSNK2A1, ZNF550, PSMD11, SEC14L5, ATXN3, AP3B2, LSM3, IDE, ATXN1, RSAD2, GPR75, ZBTB44, MFHAS1, GARRE1, USP12P1, PIGG, SLC25A5, OLAH, FDX1, PDHA1,
PEX3, SLC30A1, MRE11, DLX2, SLC27A2, PPIC, LONRF3, IL2RG, PTER, UMOD, CBR3, CENPC, GUCA1A, ACSL6, SMG7, PPM1A, POM121L2, NOLC1, NIPBL, CTSS, DNAAF11, MERTK, ZNF711, POU6F1, KIAA0319,
RPS24, RASGRF1, SH3GLB1, NKTR, GNA13, ZC3H15, RBMS1, CLDN10, CYP24A1, UCP3, RPS21, SH3BP5, CD47, TTLL7, OGT, LINS1, RAB3GAP2, MARCHF5, GDF9, GNAQ, SCIN, FBXW4P1, NKX2-1, METAP1, ANKHD1,
GPR85, PQBP1, KCNH6, GTF3C3, ABCD2, PSMD10, CDK2, CSN2, IQCH, ERCC4, RAB4A, HERC3, SFRP4, RFX5, ANKRD10, IQCK, SIK1, UQCRQ, ATXN7, STRN, APAF1, GRIA2, EOLA2, B4GALNT1, LRP8,
AGO4, COX7C, F13A1, SMC2, DNAI1, SEC61B, N4BP2L1, NDUFB3, DCPH1, KPNA5, OGA, POLR2K, SECISBP2, PRR5L, DENND4A, SNTB2, NKX6-1, SLC16A10, NPAS3, TBX6, MAFG, KMT2A, NCBP1, E2F5, UBFD1,
XIAP, CDC14B, IGBP1, ATRX, HHLA2, HABP4, CDS1, HHEX, UBE2K, SLC66A3, CATSPERB, ENTREP1, PABPC1, CDC50A, CDK7, GIGYF2, CASP6, CNOT7, GDE1, SCTR, THTPA, NUMB, SLC35G2, ZNF157, GABRA2

Decreased expression (370):
MEST TES PCDHA6 PPP6R2 ZNF549 FOXH1 CRYGC ZNRF4 IL12RB2 PHB2 KLK15 CHRD ANGPTL8 DUS2 ZNF35 LPAL2 WDR70 CRTC1 MYO15A TMC7 TAS2R4 ARHGEF1 TAAR3P PCDHB6 GPATCH1
IFITM3 SARS2 ULBP1 TLX3 ZIM2 SYNGR4 RASSF8 COX10 RNF126P1 LBX1 PKD2L2 CHKB CFHR5 STOML1 CAMTA1 NCBP3 PVR HECW1 DHX34 MUC6 ABCB11 LMNB1 SCARB1 PRL BFSP2
RANGAP1 CHRNA4 ERN1 DDX39A NUDT15 CIB2 ZNF146 AMBN MYH7B GTF2H4 MAT1A SERPINB2 POLD1 GOSR2 TRMT1 TAAR2 KPTN VAX2 FGFR4 RBMS3 TEX28 DESI1 SRY EPHB3 MAGEL2
ARG1 ATP11B PCDHA2 HSPBP1 LOC100130331 PARL ZDHHC3 TLR6 RPS6KA4 RPGRIP1 COL13A1 F12 ATP10D ATAD3A SART3 CDK5R1 MED20 TP73 CCL7 BMP3 RHCG NUP160 PNLIPRP1 PPP2R1A SSTR3
RGS3 HPX HIF3A PADI1 KRT84 PON1 ZBTB17 IL1RN CLUH RNF122 RBM42 IRF2BP1 SACK1E CFHR4 WRNIP1 MLXIPL KCNH1 LCN2 TTLL1 ZGPAT RANBP3 OBI1 DHODH ZNHIT2 TRHDE
GLI3 TFAP2A LRRC3 CCAR2 HOXA6 XRCC6 AARSD1 ETFB HPR SERPIND1 MOS PPAN UGT2B4 TFAP2B SAGE1 S100A12 TNNT1 NR1H2 DDX47 SYMPK NOS2 MTNR1A PLXNB2 CR2 SMTN
CCNE1 AKT2 YJU2B REEP1 ST3GAL4 NVL SHISAL1 DCPS CHERP PMCHL1 FUT1 IGF2BP2 CFHR2 C8A APOA1 AVPR1A GRAP NUP88 TRMT9B YWHAE RSPH6A EIF2B5 ATPAF2 TGM1 DISC1
ZBTB48 FKBPL RPIA CPTP PAK2 UNC119 LRIT1 RECQL5 CCDC134 C6 KLK13 PRR15L HOXA2 SIPA1 PRKAA2 FEZ1 MTSS1 PCGF2 HMGN2 ANGPTL3 CCL16 ADAM30 OTOR APCS ADH1A
CENPT CRCT1 AOX1 MUC7 FXYD2 GRK6 GNAO1 MTUS2 GALNT8 SCNN1G DCC BABAM1 RAB6B GABRR2 HSPB6 IFNA8 CYP3A7 TBCCD1 HOXB9 GHRHR POLR2E HCRT TRIM46 CSK DDX41
CBLC VPS52 EFNA5 ABHD8 SLC38A4 EMC1 IRGC DLGAP4 MTHFSD PKN1 DCAF15 ZKSCAN4 CKAP4 YBX2 TNNI3 COG4 ABCA6 ACTL6A LDHAL6B SEMA7A SYT13 GFOD1 ASCC3 RPA2 SDC1
SLC66A1 PLD3 ZNF391 F13B BET1L RBFOX1 KLHL36 IRF3 CAPN10 RBFOX2 CSH1 TNIP1 PRAF2 ITIH3 PDHA2 DOK2 RAB11B AMELY THPO LRRC31 SDHAF1 VARS1 F2 GADD45G IFITM2
IFNAR1 B4GALT7 CCDC70 LMAN2 DOHH CMPK1 MYBL2 ASGR2 B4GAT1 CNTRL UPB1 ALG12 SHOX GZMM RRP15 C9 VTN SEC14L4 INTS15 CSHL1 GAS2 RXRB PAK4 CD81 CPN2
ARHGEF11 ZNF813 MAPK11 FIBP WDHD1 TBL2 TOP3A MPST RMND5B PNMA3 AQP9 ATP1B4 ZNF668 C8G FAM131A ADGRL1 AUP1 NUCB1 UTS2 ACTL7B NPBWR2 ABCG5 ACP3 FSTL3 THAP3
WDR41 RBMY2FP MRPL2 ZNF614 RHOB DUSP22 ATP8A2 PCDHB8 MIA2 SBNO2 PPP1R37 ZNF76 CHMP3 CD22 ADRA1D NDST1 PCIF1 KLF12 SULT2A1 TEX41 TBKBP1 GP6 SOAT2 GYS2 REX1BD
SUSD4 TSSC4 TOP6BL PRKAR1B TIMM44 ARMC6 FBXL8 TNIP3 COLGALT1 MYO5A ADA STRN4 ASIP PCDHA3 CTSF QTMAN NCS1 CAMSAP2 PLEKHO1 RUBCN
